mebendazole-3671
Homo sapiens, Harmonizome dataset CMAP Signatures of Differentially Expressed Genes for Small Molecules

Set type: small molecule perturbation
Association: gene-small molecule associations by differential expression of gene following small molecule perturbation
Measurement: gene expression by microarray

Increased expression (98):
- AADAC (arylacetamide deacetylase)
- ADH1A (alcohol dehydrogenase 1A (class I), alpha polypeptide)
- AHSP (alpha hemoglobin stabilizing protein)
- ALDH1L1 (aldehyde dehydrogenase 1 family member L1)
- ANGPTL2 (angiopoietin like 2)
- C1orf54 (chromosome 1 open reading frame 54)
- CAMSAP1 (calmodulin regulated spectrin associated protein 1)
- CD1E (CD1e molecule)
- CDH15 (cadherin 15)
- CDH6 (cadherin 6)
- CFAP45 (cilia and flagella associated protein 45)
- CHRNA1 (cholinergic receptor nicotinic alpha 1 subunit)
- CLDN18 (claudin 18)
- CYP2C9 (cytochrome P450 family 2 subfamily C member 9)
- DHRS12 (dehydrogenase/reductase 12)
- DSCC1 (DNA replication and sister chromatid cohesion 1)
- DUSP1 (dual specificity phosphatase 1)
- EDN1 (endothelin 1)
- EMC3 (ER membrane protein complex subunit 3)
- ERN1 (endoplasmic reticulum to nucleus signaling 1)
- ETS1 (ETS proto-oncogene 1, transcription factor)
- FST (follistatin)
- GABBR2 (gamma-aminobutyric acid type B receptor subunit 2)
- GBP1 (guanylate binding protein 1)
- GP6 (glycoprotein VI platelet)
- GRIN2B (glutamate ionotropic receptor NMDA type subunit 2B)
- GRIP2 (glutamate receptor interacting protein 2)
- H3C6 (H3 clustered histone 6)
- HAAO (3-hydroxyanthranilate 3,4-dioxygenase)
- HEPH (hephaestin)
- HR (HR lysine demethylase and nuclear receptor corepressor)
- HSPA6 (heat shock protein family A (Hsp70) member 6)
- IFT140 (intraflagellar transport 140)
- IL11 (interleukin 11)
- INSR (insulin receptor)
- ITIH4 (inter-alpha-trypsin inhibitor heavy chain 4)
- ITPR2 (inositol 1,4,5-trisphosphate receptor type 2)
- KCNAB1 (potassium voltage-gated channel subfamily A regulatory beta subunit 1)
- KRT34 (keratin 34)
- LAIR2 (leukocyte associated immunoglobulin like receptor 2)
- LRCH4 (leucine rich repeats and calponin homology domain containing 4)
- MAF (MAF bZIP transcription factor)
- MELTF (melanotransferrin)
- MFAP3L (microfibril associated protein 3 like)
- MIP (major intrinsic protein of lens fiber)
- MMP28 (matrix metallopeptidase 28)
- MPPE1 (metallophosphoesterase 1)
- MVB12B (multivesicular body subunit 12B)
- NAA80 (N-alpha-acetyltransferase 80, NatH catalytic subunit)
- NCR2 (natural cytotoxicity triggering receptor 2)
- NEU3 (neuraminidase 3)
- NF1 (neurofibromin 1)
- OAS2 (2'-5'-oligoadenylate synthetase 2)
- OGFR (opioid growth factor receptor)
- OR2B2 (olfactory receptor family 2 subfamily B member 2)
- PADI2 (peptidyl arginine deiminase 2)
- PDE8B (phosphodiesterase 8B)
- PDGFRA (platelet derived growth factor receptor alpha)
- PER2 (period circadian regulator 2)
- PGLYRP4 (peptidoglycan recognition protein 4)
- PHYHIP (phytanoyl-CoA 2-hydroxylase interacting protein)
- PKNOX2 (PBX/knotted 1 homeobox 2)
- POU5F1B (POU class 5 homeobox 1B)
- PYY (peptide YY)
- RFX2 (regulatory factor X2)
- RIMS3 (regulating synaptic membrane exocytosis 3)
- SDHB (succinate dehydrogenase complex iron sulfur subunit B)
- SH2D3A (SH2 domain containing 3A)
- SIGLEC8 (sialic acid binding Ig like lectin 8)
- SLC1A7 (solute carrier family 1 member 7)
- SLC22A1 (solute carrier family 22 member 1)
- SLC4A4 (solute carrier family 4 member 4)
- SLC7A9 (solute carrier family 7 member 9)
- SOX2 (SRY-box transcription factor 2)
- SPHK2 (sphingosine kinase 2)
- SPON2 (spondin 2)
- SRD5A2 (steroid 5 alpha-reductase 2)
- STMN4 (stathmin 4)
- STRN3 (striatin 3)
- SYDE1 (synapse defective Rho GTPase activating protein 1)
- TBC1D1 (TBC1 domain family member 1)
- TBCD (tubulin folding cofactor D)
- TBXAS1 (thromboxane A synthase 1)
- TCF7 (transcription factor 7)
- TNFRSF10C (TNF receptor superfamily member 10c)
- TOP3B (DNA topoisomerase III beta)
- TRIO (trio Rho guanine nucleotide exchange factor)
- TSHR (thyroid stimulating hormone receptor)
- TSKS (testis specific serine kinase substrate)
- UST (uronyl 2-sulfotransferase)
- VAMP1 (vesicle associated membrane protein 1)
- VIPR2 (vasoactive intestinal peptide receptor 2)
- YWHAH-AS1 (YWHAH antisense RNA 1)
- ZC3H7B (zinc finger CCCH-type containing 7B)
- ZFHX2 (zinc finger homeobox 2)
- ZFP64 (ZFP64 zinc finger protein)
- ZMAT4 (zinc finger matrin-type 4)
- ZMIZ2 (zinc finger MIZ-type containing 2)

Decreased expression (99):
ABHD18, ASAP3, BCL9, BCLAF1, CA9, CCDC106, CISH, CNTFR, CORT, CWF19L1, DBR1, DDX60, EIF5A2, ELP6, ERAP2, FAM184A, FBXO3, GABPA, GPRASP1, H2AC11, H2AC13, H2AC17, H2BC4, H3C8, H4C5,
HOXB9, HSD17B8, IKZF5, IPPK, KCNS1, KIAA1549L, LAMC3, LHPP, LOC390998, LONRF3, LRRC61, LYPD3, MAP3K2, MAP3K7CL, MCTP2, MFSD6, MMP3, MRNIP, MUM1, MYLIP, NID2, NPFFR1, NUS1P3, OTUB2, OTULINL,
PALMD, PCDHGB5, PCF11, PHC1, PLEKHM2, PLEKHO1, PPT2, PRAMEF11, PRR14L, PUS7L, RAB23, RAB3A, RBM4B, RCOR3, RHPN1-AS1, RPGR, RRAGB, SAMSN1, SCML2, SESN1, SETBP1, SLC25A23, SLC68A1, SMO, SPATA7,
SPC25, STEEP1, TANC2, TENM4, THBS3, TMEM53, TMSB15A, TRIM45, TUBA1A, TUBA4A, TUBB3, VCPIP1, VN1R1, WDR41, WNT7A, ZBTB22, ZNF137P, ZNF197, ZNF215, ZNF350, ZNF37BP, ZNF665, ZNF74, ZNF76
